# CRCGN016_MCF10A.TP53.M_24H:C13

Organism: Homo sapiens
Source: Harmonizome dataset Carcinogenome Chemical Perturbation Carcinogenicity Signatures
Set type: small molecule perturbation
Association: gene-small molecule perturbation associations by differential expression of gene following small molecule perturbation
Measurement: gene expression by L1000 assay

dieldrin 102.48 um perturbation at 24 h in MCF10A.TP53.M (Carcinogenome)

Increased expression (14):
- MAMLD1 (mastermind like domain containing 1)
- MEF2C (myocyte enhancer factor 2C)
- CASP2 (caspase 2)
- GPER1 (G protein-coupled estrogen receptor 1)
- ABHD6 (abhydrolase domain containing 6, acylglycerol lipase)
- CFAP298 (cilia and flagella associated protein 298)
- HMOX1 (heme oxygenase 1)
- COMP (cartilage oligomeric matrix protein)
- ATG16L1 (autophagy related 16 like 1)
- WDR76 (WD repeat domain 76)
- NOTCH1 (notch receptor 1)
- BACE2 (beta-secretase 2)
- NFATC3 (nuclear factor of activated T cells 3)
- WIF1 (Wnt inhibitory factor 1)

Decreased expression (17):
- ADI1 (acireductone dioxygenase 1)
- HMGCR (3-hydroxy-3-methylglutaryl-CoA reductase)
- NPDC1 (neural proliferation, differentiation and control 1)
- CCDC86 (coiled-coil domain containing 86)
- MSMO1 (methylsterol monooxygenase 1)
- COTL1 (coactosin like F-actin binding protein 1)
- COG2 (component of oligomeric golgi complex 2)
- HMG20B (high mobility group 20B)
- ITGAE (integrin subunit alpha E)
- PPP2R5E (protein phosphatase 2 regulatory subunit B'epsilon)
- G3BP1 (G3BP stress granule assembly factor 1)
- PCCB (propionyl-CoA carboxylase subunit beta)
- TNIP1 (TNFAIP3 interacting protein 1)
- TIMM9 (translocase of inner mitochondrial membrane 9)
- SLC7A7 (solute carrier family 7 member 7)
- PRR15L (proline rich 15 like)
- HMGCS1 (3-hydroxy-3-methylglutaryl-CoA synthase 1)
